Screen: Cell-essential genes in A172
Species: Homo sapiens
Database: BioGRID ORCS
Description: Genes with a Scaled Bayesian Factor (BF) greater than 0 were identified as fitness genes (hits) for this cell line in this CRISPR screen. The modified BAGEL analysis computed gene-level BFs by the sgRNAs by averaging them instead of summing them. A 5% FDR threshold was used.
Cells: A172 (Cancer Cell Line)
Setup: Timecourse, 14 Days
Phenotype: cell proliferation
Library: Human CRISPR Library v.1.1 (CRISPRn, knockout, Cas9)
Format: Pool, negative selection
Genes scored: 17995
Analysis: BAGEL
Hit criterion: Score.1 (Bayes Factor) > 0.0
Study: Behan FM (2019), PMID 30971826

Hits (1336):
NOP58, GTPBP4, COPB2, CCNK, SNRPD1, EFTUD2, YRDC, YBX1, YARS1, WDR43, UBL5, UBA52, THOC2, TERF1, SRSF3, SRP54, SRP19, SNRPG, SNRPE, SNRPD3, SNRPA1, SF3B5, SARS1, RSL24D1, RRM1,
RPS7, RPS28, RPS23, RPS21, RPS20, RPS19, RPS15A, RPS14, RPS12, RPS11, RPLP1, RPL6, RPL37A, RPL36, RPL34, RPL31, RPL30, RPL3, RPL27A, RPL26, RPL21, RPL18A, RPL17, RPL15, RPL11,
RGPD6, RAN, PSMB3, PSMA6, PRPF38A, PRAMEF6, POLR2K, POLR2B, POLR2A, PLGLB2, PHF5A, PHB2, PES1, PAK1IP1, NPIPA5, NOP16, NIFK, SNU13, NUCLEOLIN, MAK16, LSM5, LSM3, LCE1E, KIF11, HNRNPL,
H2BC15, H2BC7, HINFP, HEATR1, FAM86B1, ESPL1, EIF6, EIF3B, DTL, DHDDS, CSE1L, CPSF3, CDC27, BIRC5, BCL2L2-PABPN1, ATP6V0C, ACTR3, ACTR2, SMU1, DDX56, DDX54, PCNA, RPL36A, DAD1, TUBA1B,
WDR33, RRN3, PLK1, TUBGCP4, RPL13, PUF60, DDX21, POLR1F, NARS1, TOP2A, RPL8, EIF3F, RUVBL2, RPS5, SRSF2, SF3A3, UBE2I, DARS1, CTDP1, DKC1, RCC1, RPS15, UBIAD1, XRCC6, POLR2F,
RPL10A, SF3B3, PRELID1, PRMT1, RAD51, UBTF, NUP50, ACTR10, RANGAP1, EIF3D, RPL23, CDC16, NAA50, RPLP2, CDK1, RIOK2, MED11, RACK1, DYNC1I2, RPL7, CCT3, CCT8, CDC7, SART3, SUPT16H,
H2BC3, ERCC3, RPL7L1, RPL19, WDR75, MFAP1, PRMT5, SNRPF, TRIM37, RPS3, INCENP, EIF4A3, RCL1, PPIL2, NOP56, EEF1A1, RPF2, SRSF1, CKAP5, SF1, RPS8, WDR77, RPSA, SRBD1, LAS1L,
UBE2D3, ABCE1, RPL32, MED6, PSMB2, GINS1, RRS1, AURKB, HMGCS1, EIF3A, TBL3, DHX8, KIF23, EIF4A1, MCM7, SBDS, HSPA9, PAFAH1B1, RPS18, NAT10, NUTF2, GTF2B, ERH, ABCB7, SF3B6,
POLR3A, CHMP4B, RBX1, RBMX, PRPF19, BOP1, ARPC4, POP1, VCP, PPAN, MAD2L1, DDX18, ATP6V0D1, QARS1, PSMB4, DBR1, POLR3B, LSM2, PSMA1, RPL38, SPDL1, MDN1, GPX4, HSPA8, PRPF38B,
ECD, CRNKL1, TRMT112, PRPF31, GRWD1, RPL35, PSMA2, RHOQ, DDX49, ATP6V1A, SNW1, CCT6A, PSMC4, TMA7, PMPCB, ORC6, H2AC14, POLR2C, IGBP1, LARS1, POLR3H, RAC1, MAT2A, POLD1, MAGOH,
EFL1, EIF3J, SMC4, ARFRP1, COPB1, INTS6, CHEK1, PSMC3, GNL2, GNL3, CSNK1A1, GSPT1, CAPZB, ITGB5, GMPPB, RPA3, WEE1, PSMB5, BYSL, NRF1, MED20, MED14, SRSF7, RBBP6, TPX2,
CDC45, NOL12, KRTAP5-10, CENPM, NAPG, NPM1, RPS4X, HTATSF1, POLR1E, LSM7, TCP1, XAB2, OSGEP, HNRNPH1, DDB1, ANAPC10, CDK9, FGFR1, PGAM4, MED28, CTR9, CLP1, CDC20, ANAPC1, CARS1,
RSL1D1, ALG1, WDR18, PAM16, GABPB1, MCM2, HNRNPK, PSMD12, RTF2, POP5, DIMT1, LSM4, KRR1, RPL13A, MED30, CDK11A, RPF1, DHX37, SPC25, CCNA2, TBC1D3F, POTEM, WDR1, RPL5, AARS1,
RBM17, XRN2, YJU2, EEF2, DUT, STX18, PNO1, EXOSC2, PTPN23, KAT8, TSR2, PSMA3, PPP4C, EXOSC4, PSMB1, SSRP1, RAD51C, RPL28, KRTAP9-4, MCM5, GTF2E2, BRD4, RPL7A, UFD1, NUS1,
POLA2, PTPN11, DMAP1, PLK4, TICRR, NRDE2, ACTL6A, PSMA7, RPAP1, CDT1, NOL9, ELL, ACIN1, NOPCHAP1, PSMD6, TOMM22, BUB3, TONSL, UPF1, VARS1, TRAPPC3, KIF18A, CDK7, NCBP2, TRAPPC1,
POLR2H, TOP3A, SPCS3, CEBPZ, DYNLRB1, RPL18, CNOT3, HJURP, RRP9, USP39, SOCS3, RBMXL1, PPWD1, SNRNP200, SEC13, PRPF8, SACM1L, HDAC3, TP53RK, INTS11, AAMP, RPP38, RPA1, RPL22, SNUPN,
ISCU, COPG1, EIF2B2, DDX47, COPA, DDX19A, AK6, KRTAP4-2, EIF4E, LCE1F, VCX2, NCAPG2, PKMYT1, PRPF4, PHB1, SRSF11, SYMPK, NOL6, WWTR1, SSU72, MRTO4, VPS28, ATP5F1B, RNF4, EIF3I,
FARSA, TUT1, POLR2D, RPS9, IMP3, DDX10, SPOUT1, CLSPN, TAF6, TXNL4A, PWP2, NUDT21, PRIM1, EXOSC3, EIF2B3, EIF2S3, POLR1C, UTP15, NIP7, PNPT1, NAA38, RPL27, PPP1CB, OGT, CENPK,
HCFC1, RRP12, CCT2, PDCD11, CSTF3, POLE, ANKLE2, POLR2E, BRIX1, ALG1L1P, CPSF2, SAE1, WDR25, ZBTB35, NAA15, CDC123, POLR2L, EIF2B4, VRK1, RPS27A, SEH1L, AQR, CENPW, NUP155, KRTAP4-11,
NCKAP1, EXOSC6, NCAPH2, PSMC6, CDC5L, MED4, SYS1, CCNL1, EXOSC9, RNF113A, RABGGTB, GTF2E1, NOLC1, EAPP, DDOST, ELOB, THOC5, SF3A2, UTP25, DHX15, TOP1, TSLIG1, POLR3K, USP7, EBNA1BP2,
SNRNP25, CFAP298, RPL4, UTP11, RFC5, WDR36, TRAPPC8, RPLP0, RPL35A, MARS1, KARS1, NEDD1, CCT7, RRM2, MRPL34, CDC73, NVL, NKAP, LSM11, BRF2, SNRPD2, EIF3E, TFIP11, RINT1, TRAPPC2,
UBA1, RABL2A, DDX5, PPAN-P2RY11, GPN2, TNPO3, XRCC5, NGDN, SNRPB, LCE1A, SEC61G, TOPBP1, H2BC9, PDCD2, POLR3C, MED31, RHEB, EEF1B2, RPL14, EIF3M, BMS1, RPS13, C19orf53, WDR12, PSMB7,
PSMC2, KANSL2, RPS25, PRELID3B, GPN1, MRGBP, PSMD14, UBR4, DHX16, ETFRF1, SKA1, GGTLC2, ATP5F1D, NCAPG, SAR1A, CCDC59, TMEM258, SUPV3L1, CDC26, ARCN1, EIF2B5, ZPR1, MYBBP1A, BRF1, COPS5,
ZCCHC9, TRAPPC11, MED22, H2AC16, RPA2, ABT1, DYNC1H1, NOC2L, CHMP2A, RBM22, PUM3, UTP20, WDR82, RPS24, NELFA, VPS18, SMC6, COXFA4, FCF1, EIF1, H2BC4, CHAF1B, PRC1, GTF3C1, NEDD8,
TTC27, FTSJ3, VCY, MTBP, TAF1B, NSA2, CCNH, SMC1A, PCYT1A, GABPA, H2AC17, USPL1, TUBGCP3, MARS2, NOP14, MDM4, HNRNPC, INTS8, SS18L2, MFN2, FARSB, MYH9, GARS1, PABPN1, COPS6,
NAPA, CRCP, ERVW-1, PSMD11, RPP25L, WDR89, COPS2, MED27, GTF3C2, H2AC15, TUBGCP6, DDX24, PDCD7, UBB, RPL12, WARS1, YKT6, DDX27, CENPE, PSMD3, SAP18, LONP1, LUC7L3, POLR2I, SDAD1,
DPAGT1, WDR3, DHFR2, U2AF1, UTP4, VMP1, RFC4, EIF3CL, CINP, ATP6V1B2, NSF, PNN, RAE1, RIOK1, RRP7A, MED17, RPL37, TUBA1C, SRPRA, KPNB1, IMP4, LDB1, NLE1, SF3A1, NUP205,
RPS6, MCM3AP, BANF1, MPHOSPH10, TAF1C, CENPC, PWP1, GTF2H2, ATP6V1C1, DDX20, RBM25, DHX38, GOLGA6A, THOC3, SENP6, RRP1, TSR1, GGPS1, AFG2B, USP17L5, RSPH10B, CWC22, INTS9, ALDOA, BUD23,
SNAPC1, TMEM183A, RPS19BP1, LSG1, PPP2R1A, CENPN, CIAO3, SF3B4, TINF2, BAP1, DCTN5, GINS2, RPS2, NCBP1, CSNK2B, NUP85, CDC42, RPL23A, ELOC, LSM10, MCM4, HMGCR, PPP1R10, IL9R, POTEG,
SNAPC4, KRTAP5-6, YWHAE, LIMS4, GRPEL1, NUP133, TIMM13, NUF2, HAUS7, RNPC3, NHP2, AKIRIN2, TMA16, ATP2A2, USP36, SNAPC3, CDCA8, WBP11, ARL2, FERMT2, POLR2G, RNF20, LTV1, PSMD2, SFPQ,
BCCIP, WDHD1, NUDT4, GTF2A2, ILF3, NPLOC4, NOM1, UPF2, INTS2, ITGAV, NSL1, SNRNP70, IFITM3, CRCT1, DNAJA3, PSMD1, WDR48, EXOSC8, ANAPC5, PRPF40A, SF3B2, PFDN2, PREB, PHAX, EPRS1,
SMC5, FIP1L1, GPKOW, NCAPD3, GTF2A1, NUDC, ZNHIT6, GTF2H2C, ATP5MG, CCT5, SCFD1, EIF1AD, OPA1, RBMX2, NUP160, TAF1D, DCTN6, SIN3A, HYPK, TARS1, SRFBP1, NOL10, U2SURP, FNTA, YY1,
DDTL, ETF1, NAA20, CDK6, KCMF1, ALG11, CFLAR, TAF12, ALG14, PFDN1, COPE, SART1, CTCF, EIF2S1, TAF7, IPO7, ATP6V1D, NUP214, TIMELESS, TCOF1, MRPL10, ILF2, ARHGAP11A, RNGTT, ANAPC4,
FBXO5, KIN, DDX23, PINX1, RBBP8, SRSF6, H3C13, TIMM44, USP10, POLR1G, AURKA, PISD, TCERG1, KRTAP5-3, SNRNP27, PSMA4, SAMM50, CHMP7, EXTL3, TRAPPC5, VHL, SDE2, UTP18, ZCRB1, HAUS4,
ARF4, SUMO1, HAUS3, RNF103-CHMP3, NPAT, PRR13, SNAPC2, COPZ1, H2BC6, MIS18BP1, ERCC2, MORF4L1, POLR3F, PMPCA, DCTN4, AFG3L2, EXOSC1, AHCTF1, ISG20L2, IPO13, PPP1CA, GRB2, MTREX, TOMM20, TPRKB,
CDC6, EXOSC7, TAF10, NOP10, MRPL36, RPP14, SETD1A, ARMC7, MCM6, UNC50, CNOT1, RMP64, TUBB, UTP14A, TRAPPC13, TRMT5, COPS8, ORC1, H2BC11, ARFGEF1, USP1, RBBP4, CCND1, GTF2H4, RASA4B,
AMY1B, POMP, MCM3, LYRM4, MOB4, MRPS21, TOMM40, USP37, CHAF1A, H2BC13, PCBP1, ATP6V1E1, SRRT, TRIM49D1, MEPCE, SRCAP, DSCR4, FAM25A, EIF4G1, NUP35, KRTAP5-8, MMS22L, SYF2, DNAJC17, DBF4,
PSMA5, KRTAP5-11, SCYL1, RPS10, ZNG1A, VOPP1, EXOC5, HIKESHI, ZNG1C, DNAJC19, CENPA, SLBP, KPNA4, TAF1A, EIF2S2, RRP15, NOB1, GINS4, WDR5, NOP2, EIF5A, TVP23C-CDRT4, CHCHD4, CLNS1A, RASA4,
MCTS1, TUBGCP5, ATP5PO, RPS16, ZMAT2, DCTN3, NOL7, EXT1, POLR1B, RNPS1, UBA2, UPK3BL1, PDRG1, YAE1, GGTLC1, POLR1A, EIF3G, KRTAP5-1, SKA2, WDR70, LTO1, MCRS1, PAPOLA, TANGO6, PRPF6,
TBCA, NAA10, BCLAF1, DENR, TRA2B, STK11, PABPC1, LDHA, BCAS2, DCLRE1B, POP4, THAP1, SMARCB1, ZNHIT3, DHX9, EGR2, ATP5PB, INTS4, HUWE1, DEXI, KRTAP9-6, GPR61, SRF, AFG2A, SLC39A7,
CACTIN, EIF5, RFC3, PA2G4, GTF2F2, TAF2, NUFIP1, AK4, SPC24, UFL1, TAF1, EXOC3, COX7B, NUP43, ZNF705D, ARPP19, MASTL, METAP2, RTF1, U2AF2, TGFBR2, SEC63, SOD1, URI1, PPA1,
NMD3, RMP24, MRPS5, RAB1A, PSMB6, FECH, H3-4, HAUS6, NDC80, ADH5, DPH3, HNRNPA2B1, GAK, POLR3E, SRRM1, IER3IP1, CHERP, MTOR, ABCF1, GTF2H1, VIRMA, DPCD, C3orf38, DEFB103B, TRNT1,
NCAPH, EXOSC5, YWHAZ, SUPT6H, OTOP1, MRPS34, THOC1, BTAF1, HAUS5, NAA25, GPHRA, PRPF3, CDS2, SRSF10, SLU7, DCTN2, IPO11, INO80, ATP5F1C, H2AJ, LGALS9, UFC1, POLD3, GINS3, MRPS14,
URB2, MED18, UBA6, DUXA, TMEM126B, JTB, TAF8, CDC37, INTS12, SLC25A3, AIRIM, CCDC137, ESF1, LIN52, TUBGCP2, CEP192, RPL26L1, UXT, KRTAP4-8, NOP53, GPS1, ELAC2, SPCS2, SASS6, GTF3C4,
TBL1XR1, BRPF1, VDAC3, CHMP3, SMG1, PYROXD1, CMC1, SVBP, SPDYE1, PSMC1, POLE2, CNOT7, TBCD, EAF1, POP7, FKBP1A, CTNNBL1, PPP1R8, RILP, ZNF285, DDX41, NDUFB9, MED26, ZNF492, MVK,
PDCL, BUB1B, SKA3, BTF3L4, HAPLN2, DNAJC9, FANCM, ATP5PF, POTEJ, PRP4K, ZNF593, TIMCC, H2AC19, H2AB1, ALYREF, APBA2, SURF2, CLTC, POT1, H3-3B, HSBP1, BNIP1, IK, ZNF141, ZNF574,
EIF5B, SDHC, TGS1, ANAPC11, RFT1, ITM2B, BDP1, H3C14, CELSR2, UBE2C, KRT86, COG1, LSM6, MED21, MRPL17, BTF3, DNTTIP2, SUDS3, NDUFAB1, PSMD4, TTF2, KIF4A, TEKT4, HIRA, PPIL4,
TYRO3, BZW1, LCN15, RPP21, CSK, LIMS3, NBPF4, CRIPTO, RTEL1, NUP153, PMF1-BGLAP, LAGE3, QRSL1, NAIP, PTMA, ECH1, UBAP2L, NELFCD, THOC7, XYLT2, URB1, PAF1, SCGB1C1, GLRX5, ANAPC2,
H2AC12, SKIC8, NOP9, YIPF3, SLC25A38, SACK1E, RPS29, AATF, MTIF2, NUP93, SNRPB2, CCAR1, PIN4, BANP, ANXA8L1, NRBF2, TIPIN, TOR1AIP2, GABARAP, MDM2, ARMC10, PRPF18, GEMIN5, DDX46, HAUS8,
SHQ1, DIAPH3, PRAC1, SLC25A5, YARS2, ABHD17A, INTS3, ENY2, RPP40, PSMG4, MRPL50, ZNF335, MRPL55, MYL12A, CIAO2B, HEATR3, DDX42, RPL22L1, RTCB, KLF16, MIS12, SRP72, ADAR, RBM19, MSH2,
ACTG1, FAM32A, LAMTOR3, APOOL, HSCB, SSX4, TIMM10, KCNJ9, DYNLL1, VTI1B, BTBD7, IGLON5, DDX55, RABGGTA, B4GALT7, WAC, CSTF1, RRAGA, GAR1, LCE2D, MIX23, OBP2B, UQCRH, OSBP, PSMD13,
LCE5A, PSMC5, SURF6, DNAJA1, EIF4B, RFPL4A, DEFB114, RTTN, FAM204A, PFDN6, FCGR1BP, TRIM46, MRPS28, RAMAC, SPRTN, H2AB3, PRKAR1A, NBAS, HMGA1, CPSF6, GBF1, KLC2, OCIAD1, ATAD3A, FSAF1,
KRTAP10-9, AKR1B15, BACC1, HAP1, USP8, ATP6AP1, ARPC2, ENDOG, CLEC18C, YTHDC1, VPS16, CDC25B, LETM1, NAF1, GFER, BUD31, NDUFB1, KRTAP21-1, ACTR6, SAP30BP, GSTA5, NUBP1, ZFP36L1, BCL2L1, MAD2L1BP,
FAHD2B, SGO1, RAB1B, NDUFB3, PTPA, ZNF468, PRDX4, PSMD8, UQCRFS1, EXT2, MRPL38
